Organism: Mus musculus (genes given as human orthologs)
Source: ChEA3 benchmark signatures
Content: genes that go up after a single transcription factor is knocked out, knocked down or overexpressed (GEO study)

Genes (213):
ASIC2, CHRNA1, LHX1, FGF20, PCYT1B, SAPCD1, RBAKDN, UCHL1, HES7, TIGD3, SLC13A2, SYT2, APELA, DMGDH, TG, FEZF2, KCNK2, CGA, KRT1, KRT19, VWA2, CYP4X1, CLIC3, DACT1, COX7B2,
NDP, RAB3B, UNC5D, CST8, HPGD, ASB10, PODXL, MYLK4, GSX1, DUSP18, ARMCX6, CD4, EPHB6, KRTAP4-6, KRTAP8-1, VSIG4, NOVA1, BRINP2, PRSS54, CDHR3, DCST2, TOX2, APOBEC2, CILP2, HAPLN4,
MEPE, CALCOCO2, FAM162B, MYCN, PTTG1, TSSK2, MMP7, KLK12, WT1, FREM2, TKTL2, ASIC3, EFCC1, METAP1D, TMEM247, LYPD8, SLC51B, NAT8, KLHL33, CSF3, ENKUR, TGM5, PKHD1, CD163, PCDH8,
SLC4A5, KEL, SPEM1, CCIN, LRP3, MYOT, SEC11A, GPRIN2, AGER, SULT1C2, RGS9BP, PTS, DOK5, HES2, RAPSN, BPIFA3, RASSF6, ZFP30, CAV3, SFN, CYP26A1, SOX14, LPO, SPMAP2, FOXP4,
FBXO43, KLHL35, NPFFR2, KRTAP2-4, DENND2B, PRRG2, TGM6, C9, NRARP, TFF3, TAGLN3, TTLL9, GIP, FSHB, LYG2, GJB5, AP1M2, BDKRB2, PCDHB9, TAS1R3, PPP1R1B, TMPRSS11A, LARGE1, SLC26A4, PAQR6,
CHST3, KCNS1, FUT1, TMPRSS13, PCDH1, OLIG3, UBQLNL, TMCO5B, RAD50, BTNL2, LMAN1L, PRSS56, OC90, NMRK2, DNASE1, SSTR1, PCDHB1, ST6GALNAC2, FRMPD1, TMEM190, TSPYL5, DNAJC5G, LRRC52, ACSF2, FLVCR2,
FAM171A2, RAB17, GRHL3, NRL, DQX1, GLOD5, KRT7, GAS2L2, TUBG2, ADRB2, PCSK6, MME, KRT33B, ZIC4, UCN, MYCBPAP, HOXB7, PRIMA1, OLFML2A, CTNNA2, USP26, AARD, SALL3, NME8, ALPK2,
OLIG1, TMEM212, CPA1, SPRN, TNFRSF17, GBP4, USP29, SNCG, CCT8L1P, GDPD2, DMRT1, GSX2, ARHGEF16, FOXD3, IL22, AZGP1, CSN1S2BP, GPR17, GLI2, SIX5, GDF5, DZANK1, FNDC5, GUCA2B, LRRC4B,
NPY2R, UTS2R, GABRB1, CTRB1, MST1R, SPATA33, TNS2, TAT, MYF6, PPP1R17, LCN12, ACBD7, BTNL10P

Experiment: STAT6 KO MOUSE GSE25088 CREEDSID GENE 1160 UP
